Organism: Mus musculus
Source: Enrichr library RNAseq Automatic GEO Signatures Mouse
Set type: genes differentially expressed between conditions of a GEO RNA-seq study

Up-regulated or higher (250):
9530068E07Rik, Abhd12, Acp2, Actb, Actg1, Actr3, Adam10, Adam15, Adgre1, Adipor1, AI607873, Aif1, Akr1a1, Amfr, Ang, Ankrd13a, Anxa3, Arhgap9, Arhgdib, Arl6ip1, Arpc1b, Arpc2, Arpc4, Asah1, Atp6ap1,
B2m, Bst2, Btk, C1qb, C1qc, C3ar1, Camk1, Capza1, Capza2, Capzb, Card11, Ccl9, Ccni, Cd14, Cd164, Cd300c2, Cd37, Cd48, Cd52, Cd81, Cd84, Cd9, Cdc42, Cfh, Clec5a,
Clec7a, Clint1, Cmtm6, Cnbp, Coro1b, Cryba4, Csf1, Csf1r, Csnk1d, Cst3, Ctsa, Ctsb, Ctsc, Ctsd, Ctsh, Ctsl, Ctss, Ctsz, Cx3cr1, Cyba, Cyrib, Cyth4, Daglb, Derl1, Dnm2,
Dock10, Edem1, Eef1a1, Efhd2, Epb41l2, Fam91a1, Fcer1g, Fcgr2b, Fcgr3, Fth1, Ftl1, Fuca2, Gch1, Gdi2, Gm10123, Gm2a, Gnai2, Gng5, Gns, Golm1, Gpr34, Gpr84, Grn, H2-D1, H2-DMb1,
H2-K1, H2-Ob, H3f3a, Hcar2, Hcst, Hexa, Hexb, Hmgb1, Hnrnpf, Hvcn1, Icam1, Ifnar2, Ifngr2, Il2rg, Il6st, Inpp5d, Irf8, Itgam, Itgb1, Itgb2, Itgb5, Itm2b, Itm2c, Jak1, Klhl6,
Lair1, Lamp1, Lamp2, Laptm5, Ldha, Lgals3bp, Lgmn, Lhfpl2, Lilrb4a, Limd2, Ly6e, Ly86, Ly9, Lyn, M6pr, Man2b1, Marcks, Mcm3, Mertk, Mob1a, Msn, mt-Cytb, mt-Nd4l, Psap, Ncf1,
Ncf4, Nfam1, Nfatc1, Nucb1, Olfml3, P2ry13, P4hb, Pacsin2, Pdia3, Pfn1, Pik3ap1, Pla2g15, Plek, Plxdc2, Plxnb2, Pnpla7, Pon3, Ppia, Ppt1, Prdx1, Psen1, Psmb8, Ptbp1, Ptpn6, Ptprc,
Pycard, Rab14, Rab8b, Rac1, Rap1b, Rgs10, Rhoa, Rhog, Rnaset2b, Rnf130, Rpn2, Rps18, Rrbp1, Saraf, Sdcbp, Sdf4, Selenof, Selenop, Sema4d, Serinc3, Serp1, Serpine2, Sft2d1, Sft2d2, Sgpl1,
Sh3glb1, Sh3tc1, Shisa5, Siglech, Sirpa, Slc29a3, Slc38a10, Slc39a4, Slc3a2, Slc44a2, Slc7a8, Snx5, Sp140, Sparc, Spi1, Sppl2a, Sqstm1, Stat6, Stt3a, Stx7, Tapbp, Tbxas1, Tex261, Tgfa, Tgfbr1,
Tgfbr2, Tgoln1, Timp2, Tlr12, Tlr13, Tlr2, Tmed2, Tmed7, Tmsb4x, Tnfaip8l2, Tnfrsf21, Tpm3, Tpp1, Tram1, Trem2, Trf, Trpc4ap, Tyrobp, Ubc, Ugt1a7c, Unc93b1, Vav1, Vcp, Wls, Zfp706

Down-regulated or lower (250):
Gm43517, Vps13d, Tnrc6c, Trpc3, Itga8, Cacna1a, Fras1, Fezf2, Acin1, Kcnh1, Pcdhb21, 2310022A10Rik, Pcdha9, Lrfn2, Luc7l3, Hecw1, Snhg11, Dact2, Cdh18, Ptchd4, Col24a1, Ablim3, Gm42669, Crebbp, Nbea,
Smg1, Gm42785, Cntnap2, Parm1, Nalcn, Grip2, Ptprn2, Rph3a, Cntnap5c, Kcnt1, Nrxn1, Chrna4, Abcc8, Ntrk3, Grin2b, Pcdh11x, Kcnh5, Nxph1, Sfpq, Trhde, Fsd1, Gm29013, Slc1a2, Tro, Ryr2,
Lingo2, Syt14, Ubr5, Adamts3, Il1rapl1, Aak1, Fndc1, Rimbp2, Zdhhc22, Wdr31, Myo5b, Morc2b, Brwd1, Dmxl2, Crtc1, Pcdha5, Erbb4, Grin2a, Grm7, Enox1, Trrap, Ntrk2, Cdc42bpa, Grm4, Shisa9,
Gm17131, Gm37515, Grin3a, Bbof1, Celf5, Atrx, Fgf9, Hdx, Actl6b, Cntn6, Prrc2c, Ubr4, Adamts20, Slc44a5, Stxbp5l, Unc80, Cers4, Rimklb, Mycbp2, Hkdc1, Radil, Lrrc7, Dst, Usp13, Dync1i2,
Lrrn2, Gm4787, L3mbtl1, Armcx4, Trpc6, Ldb2, Gad1, Arpp21, Spata31f1d, Phactr1, Scn2a, Cntnap4, Pcdha11, Tmem169, Tmem63c, Zkscan16, Syne1, Kcnv1, Trio, Sptan1, Usp34, Luc7l2, Grin1, Gm10118, Cacna1h,
B3gat1, Zmat4, Arfgef3, Ankrd17, Rtn4r, Wnt2b, Chl1, Bdp1, Myef2, Igfn1, Chd3, Smarca1, Klhl29, Zfp385b, Spata31f1b, Col19a1, Crhr1, Krt12, Fnbp1l, Rasal2, Slitrk1, Kcnc1, Ttc3, Macf1, Pak5,
Scn3a, Rad51ap2, Golgb1, Tmem145, Cacng7, Herc1, Gramd2a, Chsy3, Grik3, Grm8, Nrg1, Fry, Cdk8, Muc3a, Sorcs1, Fat4, Amer3, Cacna2d3, Bsn, Pcdha6, Ccdc177, Ankrd45, Nopchap1, Ncor2, Ank2,
Spire2, Nkain2, Itpr1, Fbn1, Kif21a, R3hdm1, Huwe1, Rbfox2, Nptxr, Birc6, Boc, Plch2, Ccdc92b, R3hdm2, Adgrl1, Kcnj6, Kmt2a, Dlg1, Vps13b, Pxdn, Cdon, Snrpn, Prrc2b, Tmem72, Pcsk1,
Kif1b, Pcdh19, Atp2b3, Pou6f2, Strbp, Ep400, Cadm3, Tmem200a, Vmn2r87, Gm11242, Kmt2d, Rbm24, Sptbn1, Gm13301, Tshz3, Gm42927, Thsd7a, Mrtfb, Cplane1, Dmxl1, Hs6st3, Cpne4, Chrd, Tchh, Rabgap1l,
Cdh8, Has1, Pcdhac1, Cckbr, Evc2, Cacna1b, Igsf9b, Kcnt2, Kcnip2, Erich3, Slc35f4, Elfn2, Xirp2, Zbtb20, Slc8a2, Abcg4, Mdn1, Gm17132, Pcsk2, Elavl2, Gpr85, Pcdhac2, Zfpm2, Myt1, Cacna1e

Set: Entrainment Binds Higher Order GSE115244 6
Study: GSE115244
